Organism: Homo sapiens
Source: Enrichr library LINCS L1000 Chem Pert
Set type: genes differentially expressed after treatment with a drug or compound
Resource: https://clue.io/

Up-regulated or higher (13):
ABCC6, ADGRB3, ANKRA2, APBA1, FASTKD5, FN1, GTF2E1, ZPBP, ZRSR2, ZSCAN12, ZSCAN16, ZYX, ZZEF1

Down-regulated or lower (9):
BCAT1, ASPH, MCUR1, SNHG32, CALU, IER3IP1, NTRK2, AP3S2, NOX4

Gene list: CPC012 VCAP 24H-BRD-K34966483-10.0
